Organism: Homo sapiens
Source: Harmonizome dataset Tahoe Therapeutics Tahoe 100M Perturbation Atlas
Set type: drug perturbation
Association: gene-drug perturbation associations by differential expression of gene following drug perturbation
Measurement: gene expression by RNA-seq

Increased expression (100):
GBE1 AKAP12 MEF2A DST LIMCH1 SOS1 UBR5 FAM13A HSP90AB1 MEIS2 HELZ GAPDH DSCAM ITPRID2 GULP1 SPTBN1 LINGO2 ZNF292 REV3L DPH6 PTPRD COL3A1 MACF1 PPFIBP1 PALM2AKAP2
TLE4 ZBTB20 NRIP1 TOP2A LAMC1 AKAP13 GNG2 PDE4D B2M CEMIP SLITRK6 ENO1 CDH10 TOMM20 TIMP3 NDRG1 ANO6 PLOD2 CSDE1 ZNF148 XRN1 IRF2BP2 ERRFI1 ARHGAP9 RAD51B
SMAD3 PABPC1 CLTC KDM4C MGAT5 AFDN ADGRG6 OXR1 EEF1A1 AHNAK HNRNPA1 DYNC1H1 AUH USP34 EIF4H C1orf21 ZC3HAV1 POFUT4 ZC3H11A TPI1 ARL6IP1 SH3RF1 PLAT TANC2 ASPH
FNBP1 SEPTIN9 TRIO SOX9 RBPJ BCAT1 SLC6A6 BNIP3L DLG1 LOC112694756 VGLL4 GLI3 STC1 ANKRD12 CD164 CCDC47 STARD4 SSBP3 PRKCE MAP3K5 MSI2 TAS2R14 SMURF2 SEMA3C P4HA1

Decreased expression (100):
DDX1, IGF2, LGR5, HSP90B1, HSP90AA1, HMGB2, GREM2, TMSB10, EGR1, VCL, TPM4, GNAS, PDE10A, FTL, SYT1, PLEKHA5, HSPA5, ACBD3, SIK2, KLHL13, FRMD4A, RPL19, RPL35A, GLCCI1, PHLDA1,
FNDC3A, CACNA2D1, RPLP1, RPL34, POTEF, P4HB, ZSWIM6, TPST1, RPL37A, DSTN, MARCKS, FNBP4, HSPD1, WSB1, MED13, CADM2, B3GALT1, PACS1, GARS1, TPT1, RASSF8, FTO, HMGA1, MORF4L2, PLPP1,
IWS1, MMP2, AKAP9, NCKAP1, SEC24A, RPL23, NCOA7, COL1A1, NOP58, RPS12, KMT2C, PPIG, CADM1, INTS6, NALF1, RNASEH2A, BRAF, CNOT1, TXNRD1, COL4A5, STK38L, SREK1, PHKB, PIAS1, RPS24,
STAU1, FHL2, PDIA3, SEM1, HNRNPC, N4BP2L2, ELF2, VAV2, RAP1B, FAM107B, TIMP2, POLR2A, DHX36, ARID5B, EIF5B, RPTOR, TTC17, ADAMTS9, UBAP1, ENAH, COL18A1, S100A10, THSD4, FOXK2, RPL5

Gene list: Artemether_CHP-212
Artemether perturbation in CHP-212 cell line (Tahoe Therapeutics)
